Generated Np23 Nhd13 Transgenes GSE137674 2
Mus musculus, Enrichr library RNAseq Automatic GEO Signatures Mouse

Study: GSE137674
Set type: genes differentially expressed between conditions of a GEO RNA-seq study

Up-regulated or higher (250):
Slc11a1, Gmip, Pira2, Pycard, Msrb1, Pilra, Csf3r, Ctss, Pde1b, Cd80, Hoxc4, S100a8, Slc25a45, Dok3, Slfn2, Tbc1d2, Xdh, Fcnb, Gmfg, Mefv, Usf1, Hoxc6, Sem1, Plxnd1, Arhgef10l,
Tnfsf12, Gpc1, Capn2, Treml6, Aoah, Slc31a2, Lgals1, Tep1, Plekho1, Itgam, RP24-560O24.2, Dbi, Pstpip1, Card9, Plaur, Pygl, Ubl3, Gpsm3, Lalba, Ifngr2, Naga, Gm21370, Ctsa, Soat1, Lilra6,
6430548M08Rik, Sgms2, Mospd2, Gpnmb, Cdkn1a, Glipr2, Zfp120, Cebpd, Rnpep, Plod1, Slc8b1, Prkcd, Cdkn2d, Ptgr1, Tmsb4x, Hoxc5, Ap1s2, Rasgrp4, S100a6, Ctsc, Psap, Msr1, Arhgap26, Gad1-ps, Trpm2,
Dennd1c, Card19, Klf10, Fas, I830077J02Rik, Naaa, Rasgrf2, Hopx, Hoxa7, Slc35a5, Slc16a3, Ppm1m, Casp1, Sirpa, Pnkp, H2-Eb1, Tmem156, Pld4, BC017643, Uap1l1, Clec4a3, Sowahc, Ceacam1, Gsr, Apobec1,
Tsc22d3, Cstb, Ccdc125, Acox3, Adam15, Crybg3, Cdkn2a, Anxa2r1, Tbc1d23, Lilrb4a, Gsdmd, Irf5, Selenop, Wsb1, Anxa2, Tmem63a, Gm5150, Clec4a2, C130050O18Rik, Rbm47, Prdx5, Tlr2, Sat1, Mag, Ccr1,
1700020L24Rik, Icosl, Aldh3b1, Cebpb, Tfec, Clec4a1, Metrnl, AB124611, Vim, Ifi30, Tgfbi, Mab21l2, C3, Skap2, Gm8459, Nupr1, Pkm, Ccdc154, Fxyd5, Slc36a1, Adap1, Sirpb1c, Csf2ra, Xlr4c, Otulinl,
Mgst1, Pip4p1, S100a11, Aif1, Glt1d1, Birc3, Ltbr, Evi2, N4bp2l1, Tnfaip8l2, Cyba, Ckm, Sirpb1b, Casp4, Inpp5j, S100a4, Sp140, Lgals3, Lamtor4, Tmsb10, Tmem38b, Rbms1, Wfdc17, Lin28b, Map3k9,
Mcemp1, Pira1, Cers6, Pgam1, Hps3, Dstn, Ctsz, Hp, Cd300c2, Inpp4a, Gda, Ltb4r1, Cd52, Ptpn18, Gstm1, Fes, Cyp4f16, Fcer1g, Abtb1, Cfp, Ncf4, Naip5, Pfkfb4, Pik3r6, Myoz1,
Hmox1, Plp2, Sh2d1b1, H2-Ab1, Aim2, Ttll3, Gm3650, Marchf1, Ncf2, Mrpl33, AI413582, Slfn4, Atp6v0b, Rab32, Pirb, Ralb, Myo18b, Lyz2, Sla, S100a13, Apobr, H2-Aa, Gtsf1, Sh3bgrl3, Cxcr4,
Tbc1d8, Neu1, Lrp1, RP24-176A1.3, Grn, Fcho2, Lpar6, Evi2b, Olfm1, Alpk1, Rgs19, Napsa, Ms4a6d, Pmaip1, Mvd, Crip1, Gpr35, P2rx1, Cdk2ap2, Slc2a6, Rgs14, Tor1a, Pi16, Zbtb42, Rhob

Down-regulated or lower (250):
Ubac1, Ttll12, Stxbp1, Prdx2, Epdr1, Pgap4, Gm2163, Fads2, Asns, Ppp1r9a, Gm15801, Vstm5, Aff3, Mthfd1, Ppp1r15a, Aldh1a7, Gm4202, Kcnn4, Fech, Igkv8-21, Mllt3, Urod, Acsl6, Sowaha, Spire1,
Pf4, Adcy6, Ache, Hk1, Lzts2, Ptdss2, Tal1, Pm20d2, Cttn, Myct1, Stx2, Hemgn, Bex4, Igf2r, Pfkm, Pde10a, Klf1, Tfr2, Pbx1, Pabpc4, Shank3, Cd59a, Trpc6, Ighv6-3, Gm8783,
Sorbs1, Mfsd2b, Add2, Pcyt1b, Slc25a21, Golm1, Gm15429, Zfpm1, Hebp1, Xk, Nipa1, Otub2, Amigo2, Clic4, Acss1, Lonrf2, Abcg4, Tspan8, Bag2, Adgrg1, Ammecr1, Ruvbl1, Wdr6, Paqr9, Slc11a2,
Gm9821, Gm10171, Ccdc68, Tlcd4, Mns1, Mdga1, Usp24, Peg10, Mtr, Zxda, Sh3tc2, Xrcc5, Eng, Plekha8, Stard10, Rhobtb3, Slc16a1, Igsf3, Nckap1, AI854703, Sox12, Usp6nl, Hmbs, Ell2, Minpp1,
Itga2b, Xpo4, Bcl11a, Kel, Nup188, Robo3, Zdhhc14, Nudt12, Fer, Ermap, Garem1, Tmem9, Ptk2, Fgfrl1, Cited4, Ppat, Ddx21, Gm3883, Tmem64, Zcchc3, Aqp1, Tspan13, Orc2, Tnik, Pitpnm2,
Tmem98, Dcaf12l1, Nedd4, Tceal8, Ugt8a, Hmgb3, Golm2, Taf9b, Dcaf1, Gm5537, Ppm1l, Abcb4, Or6p1, Pitrm1, Slc22a23, Pcx, Slc43a1, Focad, Dnaja4, Myh10, Mboat2, Zbtb46, Spns2, Tmed2b, Ntn4,
Tnk2, Tcf3, Bcl7a, Ap1b1, Gja1, Nmnat3, Serpina3b, St8sia6, Ubxn2a, Ca2, Septin8, Rec8, Ptch1, Ces2g, Gm8325, Gm10052, Sh2d4a, Scml2, Klhl12, C1qtnf12, Icam4, Sppl2b, Ank1, Steap3, Prss50,
Slc38a5, Aldh1a1, Pigq, Krt18, Snca, Gfi1b, Bahcc1, Mpl, Traf4, Ccdc158, Tarbp1, Prxl2a, Pcbp3, Ctse, Meis1, Capn5, Rgs12, Tjp1, Camsap2, Dnajc6, Mmp14, Tgfbr3, Fkbp9, Slfn14, Ptpn13,
Tspan33, Vwf, Rhd, Odc1, Samd14, Blvrb, Net1, Gemin5, Aqp9, Nudt9, Slc26a1, Ifrd2, Cracd, Cad, Spon2, Ca1, Nwd1, Zc3h7b, Trib2, Col5a1, Cyth3, Trim58, Gm20431, Tom1l1, Sptb,
Ryk, Msi2, Ugcg, Abcg2, Mpp2, Smim1, Arhgap21, Mtcl2, Adgrl2, Aldh7a1, Fosb, Pde5a, Cpox, Mast4, Mical3, Slc39a8, Eif4a-ps4, Myo1d, Art4, Pklr, Nxpe2, Gpc4, Alad, Daam1, Tars3
